Gene set: ATF2
Species: Homo sapiens
Database: Harmonizome dataset CM4AI KOLF21J CRISPRi Gene Perturbation Atlas
Description: activating transcription factor 2. This gene encodes a transcription factor that is a member of the leucine zipper family of DNA binding proteins. The encoded protein has been identified as a moonlighting protein based on its ability to perform mechanistically distinct functions This protein binds to the cAMP-responsive element (CRE), an octameric palindrome. It forms a homodimer or a heterodimer with c-Jun and stimulates CRE-dependent transcription. This protein is also a histone acetyltransferase (HAT) that specifically acetylates histones H2B and H4 in vitro; thus it may represent a class of sequence-specific factors that activate transcription by direct effects on chromatin components. The encoded protein may also be involved in cell's DNA damage response independent of its role in transcriptional regulation. Several alternatively spliced transcript variants have been found for this gene [provided by RefSeq, Jan 2014] (NCBI Entrez Gene Database, 1386)
Set type: gene perturbation
Association: gene-gene perturbation associations by differential expression of gene A following perturbation of gene B
Measurement: gene expression by RNA-seq

Increased expression (295):
ZC3H11B, KLHL6, SERPINA5, ASB12, UBXN10, DAND5, RHCE, SMIM17, TPPP2, PGM5, MLN, BTNL2, REN, UCN, KCND3, TNS4, IRAK1BP1, THEMIS, PRR29, TMC8, DRP2, CLEC4C, NOTO, CES3, TMEM217,
GMNC, SHOX, FMOD, CNTF, SYNM, PNMA5, ANKRD22, DGAT2L6, NCF1, PCDHB4, SERPINE1, LURAP1L, ALB, PDE6A, HTR6, SLC46A2, FAM180A, ZNF492, ROBO4, SCN2B, PIGZ, ADTRP, SKOR1, CRYAA, SLC16A6,
OCM2, TMEM176A, RLN3, NT5C, YIF1A, B3GNT6, BHMT2, MRC1, CPLX3, EDDM3B, TDRD9, TKTL1, MUC5B, KCNJ9, TCHHL1, SCNN1G, GPR20, MYCT1, HAUS7, TRPV6, RGL4, C1orf141, FAM169A, SCPPPQ1, CCN5,
ALDOB, OTOF, ZAR1, AVPR1B, FKBP5, GOLGA6L10, RD3, NPNT, C20orf202, TMPRSS6, LY6K, CCDC198, ETFBKMT, CCDC187, CSNK2A2IP, SPMIP11, CIMIP2A, ZC3H11C, EPCIP, PNMA6F, SMIM32, FAM240A, ADAMTSL4-AS2, MINDY4B, H2BW2,
CPLANE2, GATA2, GATA6, MAGEB3, TUBA3D, PTPRQ, KLHL33, OASL, COX7B, OR2A25, TBX20, SYCP2, MEP1A, P2RY2, NRN1, OR8D4, CKM, UROC1, CSAG2, DYNAP, HNF1A, LTF, ASIC3, FRK, SBSN,
GJD2, C1QL2, SLC9A3, TLR7, FAABTP, MS4A6E, EPX, APLNR, ZNF703, OR56A3, CLDN34, AMIGO1, MAMDC4, CXCR6, SMIM23, CDHR4, F11, EMX2, SLC7A9, BRDT, EREG, MAEL, C5AR2, SUN3, RUFY4,
KIF4B, FOSB, FCN3, KRT15, NGB, CCL27, TMEM132E, KCNK4, FAM177B, PKDREJ, TREH, PLCD4, TRIM7, LRRC25, LGALS12, NKX6-2, POU4F1, IL26, MEPE, ETV3L, IL18RAP, TEX29, GOLGA8T, BCL2L15, CTSF,
ALDH3B2, COX7B2, RGCC, SLC22A24, CNGB3, ZCCHC12, FBXO40, GTF2A1L, NLRP14, UTS2B, OTOP2, CTSW, MZB1, ASAH2, IL33, ANGPTL5, ANXA9, NELL1, TTC36, TEX35, SYTL4, PIK3R6, BOD1L1, GPD1, ABCA4,
IL18R1, OR6J1, CLCF1, CCDC87, PRSS22, EBI3, OR52A1, NAT16, WFDC10A, GLT6D1, LST1, APOL4, CHRM1, BAG6, ZNF23, ZNF652, NAA38, LRRC26, TTPA, TCEAL8, SMIM8, MMGT1, PIGU, STEAP1, SOAT1,
SPINK2, SH3BP2, ERVH48-1, ZNF525, TBXAS1, DYRK2, LTBP2, CSTL1, LRRC19, DKK2, SEMA4A, GDF6, NFASC, CCDC180, ERAL1, NKAP, POLDIP3, PRDM7, SS18, ENPP6, RPLP0, CCNJL, PCDHA10, DIP2B, TTL,
MAP3K10, TMEM151A, TBC1D32, LORICRIN, ACTR6, OPHN1, TBC1D7-LOC100130357, PLSCR4, MRS2, TXNL4A, MSL3, FSTL5, ADD2, TIMM10, YBX2, DRC8, ADGRA3, NAT9, VDR, MPP1, CDKN2AIP, KCTD7, SNORC, LEPROTL1, DEPDC1,
LCLAT1, CCDC160, NFRKB, CSRNP3, FKBP7, DNAJB9, SCAMP2, ERG, B3GNT5, EFNB2, GLIPR1L1, HGSNAT, CFAP44, YME1L1, BLVRB, CDK14, PACS1, CASTOR2, NTHL1, LTAP1

Decreased expression (119):
- PCDHA11 (protocadherin alpha 11)
- BEST1 (bestrophin 1)
- PIK3IP1 (phosphoinositide-3-kinase interacting protein 1)
- BCHE (butyrylcholinesterase)
- H4C3 (H4 clustered histone 3)
- F12 (coagulation factor XII)
- UPB1 (beta-ureidopropionase 1)
- CDK11A (cyclin dependent kinase 11A)
- ZSCAN22 (zinc finger and SCAN domain containing 22)
- KLHL27 (kelch like family member 27)
- LRRC55 (leucine rich repeat containing 55)
- DLL4 (delta like canonical Notch ligand 4)
- PRSS51 (serine protease 51)
- C3orf49 (chromosome 3 open reading frame 49)
- GRIN2C (glutamate ionotropic receptor NMDA type subunit 2C)
- BMP3 (bone morphogenetic protein 3)
- SLC22A13 (solute carrier family 22 member 13)
- GRM6 (glutamate metabotropic receptor 6)
- DCST2 (DC-STAMP domain containing 2)
- FIBIN (fin bud initiation factor homolog)
- CCDC27 (coiled-coil domain containing 27)
- WASF2 (WASP family member 2)
- STARD6 (StAR related lipid transfer domain containing 6)
- CCDC102B (coiled-coil domain containing 102B)
- PRSS33 (serine protease 33)
- PLEKHA8 (pleckstrin homology domain containing A8)
- ERCC6 (ERCC excision repair 6, chromatin remodeling factor)
- MOG (myelin oligodendrocyte glycoprotein)
- C19orf18 (chromosome 19 open reading frame 18)
- RIN1 (Ras and Rab interactor 1)
- CCNT2 (cyclin T2)
- AKR1D1 (aldo-keto reductase family 1 member D1)
- OR52N2 (olfactory receptor family 52 subfamily N member 2)
- ENTPD8 (ectonucleoside triphosphate diphosphohydrolase 8)
- OR2A12 (olfactory receptor family 2 subfamily A member 12)
- PSMA7 (proteasome 20S subunit alpha 7)
- SGCZ (sarcoglycan zeta)
- SF3B3 (splicing factor 3b subunit 3)
- IL1RAPL1 (interleukin 1 receptor accessory protein like 1)
- LYG1 (lysozyme g1)
- CRYGB (crystallin gamma B)
- PXMP2 (peroxisomal membrane protein 2)
- PIERCE2 (piercer of microtubule wall 2)
- OXCT2 (3-oxoacid CoA-transferase 2)
- ASB13 (ankyrin repeat and SOCS box containing 13)
- NUDT21 (nudix hydrolase 21)
- ALDH1A3 (aldehyde dehydrogenase 1 family member A3)
- ZNF571 (zinc finger protein 571)
- DPH5 (diphthamide biosynthesis 5)
- C12orf42 (chromosome 12 open reading frame 42)
- LAMA4 (laminin subunit alpha 4)
- DCTN4 (dynactin subunit 4)
- ZNF365 (zinc finger protein 365)
- SEC24B (SEC24 homolog B, COPII component)
- TMEM116 (transmembrane protein 116)
- LIX1L (limb and CNS expressed 1 like)
- EDA (ectodysplasin A)
- PCK2 (phosphoenolpyruvate carboxykinase 2, mitochondrial)
- CHLSN (cholesin)
- C22orf39 (chromosome 22 open reading frame 39)
- NUP210L (nucleoporin 210 like)
- TCF24 (transcription factor 24)
- C4orf51 (chromosome 4 open reading frame 51)
- TNFRSF10A (TNF receptor superfamily member 10a)
- PSMC4 (proteasome 26S subunit, ATPase 4)
- RPS28 (ribosomal protein S28)
- SETDB1 (SET domain bifurcated histone lysine methyltransferase 1)
- TAF1B (TATA-box binding protein associated factor, RNA polymerase I subunit B)
- SNAPC2 (small nuclear RNA activating complex polypeptide 2)
- SPAG16 (sperm associated antigen 16)
- VPS45 (vacuolar protein sorting 45 homolog)
- NHERF2 (NHERF family PDZ scaffold protein 2)
- BAMBI (BMP and activin membrane bound inhibitor)
- LTB4R (leukotriene B4 receptor)
- RAMACL (RNA guanine-7 methyltransferase activating subunit like)
- KDSR (3-ketodihydrosphingosine reductase)
- CYB5D2 (cytochrome b5 domain containing 2)
- FANCC (FA complementation group C)
- SRGAP2B (SLIT-ROBO Rho GTPase activating protein 2B)
- UTP4 (UTP4 small subunit processome component)
- TULP4 (TUB like protein 4)
- ST7L (suppression of tumorigenicity 7 like)
- NACA (nascent polypeptide associated complex subunit alpha)
- TNFSF13 (TNF superfamily member 13)
- RHNO1 (RAD9-HUS1-RAD1 interacting nuclear orphan 1)
- ARF3 (ARF GTPase 3)
- ANOS1 (anosmin 1)
- ZNF16 (zinc finger protein 16)
- ARMCX6 (armadillo repeat containing X-linked 6)
- PDE10A (phosphodiesterase 10A)
- ESCO2 (establishment of sister chromatid cohesion N-acetyltransferase 2)
- ZNF620 (zinc finger protein 620)
- HMBOX1 (homeobox containing 1)
- SDF4 (stromal cell derived factor 4)
- SCD5 (stearoyl-CoA desaturase 5)
- CNIH3 (cornichon family AMPA receptor auxiliary protein 3)
- BMAL2 (basic helix-loop-helix ARNT like 2)
- TRIM65 (tripartite motif containing 65)
- EEF1B2 (eukaryotic translation elongation factor 1 beta 2)
- BMPER (BMP binding endothelial regulator)
- GPAT4 (glycerol-3-phosphate acyltransferase 4)
- DHPS (deoxyhypusine synthase)
- RHOT2 (ras homolog family member T2)
- TSC1 (TSC complex subunit 1)
- CCDC137 (coiled-coil domain containing 137)
- RNF25 (ring finger protein 25)
- BFAR (bifunctional apoptosis regulator)
- STPG1 (sperm tail PG-rich repeat containing 1)
- DNMT1 (DNA methyltransferase 1)
- MSL2 (MSL complex subunit 2)
- GRM4 (glutamate metabotropic receptor 4)
- CYP2B6 (cytochrome P450 family 2 subfamily B member 6)
- ABI2 (abl interactor 2)
- SRSF7 (serine and arginine rich splicing factor 7)
- STYX (serine/threonine/tyrosine interacting protein)
- INTS13 (integrator complex subunit 13)
- AGO1 (argonaute RISC component 1)
- YJEFN3 (YjeF N-terminal domain containing 3)
- GOLT1B (golgi transport 1B)
